Set: monastrol-605
Species: Homo sapiens
Database: Harmonizome dataset CMAP Signatures of Differentially Expressed Genes for Small Molecules
Set type: small molecule perturbation
Association: gene-small molecule associations by differential expression of gene following small molecule perturbation
Measurement: gene expression by microarray

Increased expression (98):
- AAMDC (adipogenesis associated Mth938 domain containing)
- ABCD4 (ATP binding cassette subfamily D member 4)
- AFF1 (ALF transcription elongation factor 1)
- AK1 (adenylate kinase 1)
- AP3B1 (adaptor related protein complex 3 subunit beta 1)
- ARID3A (AT-rich interaction domain 3A)
- ARRB1 (arrestin beta 1)
- ARRB2 (arrestin beta 2)
- ATXN8OS (ATXN8 opposite strand lncRNA)
- BIN1 (bridging integrator 1)
- BTN2A3P (butyrophilin subfamily 2 member A3, pseudogene)
- BTN3A1 (butyrophilin subfamily 3 member A1)
- CACNA1S (calcium voltage-gated channel subunit alpha1 S)
- CCDC40 (coiled-coil domain 40 molecular ruler complex subunit)
- CEACAM5 (CEA cell adhesion molecule 5)
- CLEC11A (C-type lectin domain containing 11A)
- CRYAB (crystallin alpha B)
- CRYBG2 (crystallin beta-gamma domain containing 2)
- CTAGE9 (CTAGE family member 9)
- DHRS9 (dehydrogenase/reductase 9)
- DVL2 (dishevelled segment polarity protein 2)
- E2F1 (E2F transcription factor 1)
- ERN2 (endoplasmic reticulum to nucleus signaling 2)
- FARP2 (FERM, ARH/RhoGEF and pleckstrin domain protein 2)
- GFOD2 (Gfo/Idh/MocA-like oxidoreductase domain containing 2)
- GNAO1 (G protein subunit alpha o1)
- GPR19 (G protein-coupled receptor 19)
- GPSM3 (G protein signaling modulator 3)
- GRM1 (glutamate metabotropic receptor 1)
- GYPB (glycophorin B (MNS blood group))
- HAPLN2 (hyaluronan and proteoglycan link protein 2)
- HOXC5 (homeobox C5)
- HTR4 (5-hydroxytryptamine receptor 4)
- ICAM2 (intercellular adhesion molecule 2)
- IL11 (interleukin 11)
- IL9R (interleukin 9 receptor)
- KCNA6 (potassium voltage-gated channel subfamily A member 6)
- KCNJ8 (potassium inwardly rectifying channel subfamily J member 8)
- KCNMA1 (potassium calcium-activated channel subfamily M alpha 1)
- KIAA1614 (KIAA1614)
- KLF6 (KLF transcription factor 6)
- LINC00574 (long independently transcribed non-coding RNA 574)
- LMF2 (lipase maturation factor 2)
- LPAR1 (lysophosphatidic acid receptor 1)
- LTBP4 (latent transforming growth factor beta binding protein 4)
- MCHR1 (melanin concentrating hormone receptor 1)
- MGC2889 (uncharacterized protein MGC2889)
- MIA3 (MIA SH3 domain ER export factor 3)
- MPZL1 (myelin protein zero like 1)
- MTARC1 (mitochondrial amidoxime reducing component 1)
- MTF1 (metal regulatory transcription factor 1)
- MUC5AC (mucin 5AC, oligomeric mucus/gel-forming)
- MZF1 (myeloid zinc finger 1)
- NAA80 (N-alpha-acetyltransferase 80, NatH catalytic subunit)
- NCKIPSD (NCK interacting protein with SH3 domain)
- NDRG2 (NDRG family member 2)
- NR4A1 (nuclear receptor subfamily 4 group A member 1)
- NRF1 (nuclear respiratory factor 1)
- NTRK3 (neurotrophic receptor tyrosine kinase 3)
- NUP42 (nucleoporin 42)
- OR10H3 (olfactory receptor family 10 subfamily H member 3)
- OR1F1 (olfactory receptor family 1 subfamily F member 1)
- PADI2 (peptidyl arginine deiminase 2)
- PAX8 (paired box 8)
- PCSK6 (proprotein convertase subtilisin/kexin type 6)
- PCYT1B (phosphate cytidylyltransferase 1B, choline)
- PDE1C (phosphodiesterase 1C)
- PECAM1 (platelet and endothelial cell adhesion molecule 1)
- PLD1 (phospholipase D1)
- PLK3 (polo like kinase 3)
- PMEL (premelanosome protein)
- PRDM14 (PR/SET domain 14)
- PRPF18 (pre-mRNA processing factor 18)
- PSD3 (pleckstrin and Sec7 domain containing 3)
- PTGDS (prostaglandin D2 synthase)
- RASSF7 (Ras association domain family member 7)
- RPS4Y1 (ribosomal protein S4 Y-linked 1)
- SBNO2 (strawberry notch homolog 2)
- SCYL3 (SCY1 like pseudokinase 3)
- SFI1 (SFI1 centrin binding protein)
- SLC38A7 (solute carrier family 38 member 7)
- SLC45A2 (solute carrier family 45 member 2)
- SLPI (secretory leukocyte peptidase inhibitor)
- SRSF1 (serine and arginine rich splicing factor 1)
- STAB1 (stabilin 1)
- TAF1C (TATA-box binding protein associated factor, RNA polymerase I subunit C)
- TCP10L3 (t-complex 10 like 3 (pseudogene))
- TEX15 (testis expressed 15, meiosis and synapsis associated)
- TLR5 (toll like receptor 5)
- TMPRSS5 (transmembrane serine protease 5)
- TPSAB1 (tryptase alpha/beta 1)
- UBE4B (ubiquitination factor E4B)
- ULK2 (unc-51 like autophagy activating kinase 2)
- VPS53 (VPS53 subunit of GARP complex)
- WDR48 (WD repeat domain 48)
- ZC3H3 (zinc finger CCCH-type containing 3)
- ZMYM6 (zinc finger MYM-type containing 6)
- ZNF446 (zinc finger protein 446)

Decreased expression (98):
- ACSF2 (acyl-CoA synthetase family member 2)
- ACSL5 (acyl-CoA synthetase long chain family member 5)
- ADGRB1 (adhesion G protein-coupled receptor B1)
- ALDH2 (aldehyde dehydrogenase 2 family member)
- ALX3 (ALX homeobox 3)
- BAGE (B melanoma antigen)
- BTBD2 (BTB domain containing 2)
- C1QTNF1 (C1q and TNF related 1)
- CA7 (carbonic anhydrase 7)
- CAV3 (caveolin 3)
- CCDC70 (coiled-coil domain containing 70)
- CCL25 (C-C motif chemokine ligand 25)
- CCNJL (cyclin J like)
- CCNL2 (cyclin L2)
- CD70 (CD70 molecule)
- CEP41 (centrosomal protein 41)
- CHAT (choline O-acetyltransferase)
- CHRM4 (cholinergic receptor muscarinic 4)
- CHRNB2 (cholinergic receptor nicotinic beta 2 subunit)
- CHST12 (carbohydrate sulfotransferase 12)
- CLXN (calaxin)
- CUBN (cubilin)
- DEPDC5 (DEP domain containing 5, GATOR1 subcomplex subunit)
- EFNA3 (ephrin A3)
- EPHA4 (EPH receptor A4)
- ESPN (espin)
- EVPL (envoplakin)
- EYA4 (EYA transcriptional coactivator and phosphatase 4)
- FBXO31 (F-box protein 31)
- FNDC11 (fibronectin type III domain containing 11)
- FOLR2 (folate receptor beta)
- GABBR1 (gamma-aminobutyric acid type B receptor subunit 1)
- GAS8-AS1 (GAS8 antisense RNA 1)
- GDF2 (growth differentiation factor 2)
- GJA1 (gap junction protein alpha 1)
- GPR15 (G protein-coupled receptor 15)
- H3C11 (H3 clustered histone 11)
- HDAC5 (histone deacetylase 5)
- HMX1 (H6 family homeobox 1)
- HPX (hemopexin)
- IFT81 (intraflagellar transport 81)
- IL12RB1 (interleukin 12 receptor subunit beta 1)
- IL13 (interleukin 13)
- IL36RN (interleukin 36 receptor antagonist)
- ITIH5 (inter-alpha-trypsin inhibitor heavy chain 5)
- KAT2B (lysine acetyltransferase 2B)
- KBTBD4 (kelch repeat and BTB domain containing 4)
- KLK1 (kallikrein 1)
- KRT75 (keratin 75)
- LIAS (lipoic acid synthetase)
- LOC730101 (uncharacterized LOC730101)
- LRRC61 (leucine rich repeat containing 61)
- LUZP2 (leucine zipper protein 2)
- MAST3 (microtubule associated serine/threonine kinase 3)
- MED17 (mediator complex subunit 17)
- MEGF6 (multiple EGF like domains 6)
- MIP (major intrinsic protein of lens fiber)
- MMP3 (matrix metallopeptidase 3)
- MUL1 (mitochondrial E3 ubiquitin protein ligase 1)
- NEMF (nuclear export mediator factor)
- NLRP2 (NLR family pyrin domain containing 2)
- NPY6RP (neuropeptide Y receptor Y6, pseudogene)
- PCSK7 (proprotein convertase subtilisin/kexin type 7)
- PDE8B (phosphodiesterase 8B)
- PELP1 (proline, glutamate and leucine rich protein 1)
- PIGZ (phosphatidylinositol glycan anchor biosynthesis class Z (Gwada blood group))
- PLCD1 (phospholipase C delta 1)
- PNOC (prepronociceptin)
- PODNL1 (podocan like 1)
- POGLUT1 (protein O-glucosyltransferase 1)
- PPCDC (phosphopantothenoylcysteine decarboxylase)
- PPIP5K1 (diphosphoinositol pentakisphosphate kinase 1)
- RAPGEFL1 (Rap guanine nucleotide exchange factor like 1)
- RASL10A (RAS like family 10 member A)
- RECQL4 (RecQ like helicase 4)
- RLN1 (relaxin 1)
- RPL10L (ribosomal protein L10 like)
- SELL (selectin L)
- SGK2 (serum/glucocorticoid regulated kinase 2)
- SPRYD7 (SPRY domain containing 7)
- STARD5 (StAR related lipid transfer domain containing 5)
- SYNGR3 (synaptogyrin 3)
- TCN1 (transcobalamin 1)
- THBS2 (thrombospondin 2)
- THRAP3 (thyroid hormone receptor associated protein 3)
- TNFRSF8 (TNF receptor superfamily member 8)
- TOE1 (target of EGR1, exonuclease)
- TPM3 (tropomyosin 3)
- TRAPPC12 (trafficking protein particle complex subunit 12)
- TRBV10-2 (T cell receptor beta variable 10-2)
- TREM2 (triggering receptor expressed on myeloid cells 2)
- USP6NL (USP6 N-terminal like)
- VIPR1 (vasoactive intestinal peptide receptor 1)
- WNT7A (Wnt family member 7A)
- ZBED1 (zinc finger BED-type containing 1)
- ZNF189 (zinc finger protein 189)
- ZNF358 (zinc finger protein 358)
- ZNF821 (zinc finger protein 821)
